Aspirin_A-172
Homo sapiens, Harmonizome dataset Tahoe Therapeutics Tahoe 100M Perturbation Atlas

Aspirin perturbation in A-172 cell line (Tahoe Therapeutics)

Set type: drug perturbation
Association: gene-drug perturbation associations by differential expression of gene following drug perturbation
Measurement: gene expression by RNA-seq

Increased expression (100):
SPARC AKAP12 DLG1 SERPINE1 ABCA1 KCNMA1 C1D FTH1 FBN1 SOD2 BNIP3L STC1 UBC GULP1 OPTN LOXL2 MBNL2 PLAT SEPTIN9 GPC6 FNIP1 ADAM17 COL1A2 VEGFA SBF2
ABCC4 CD109 SFTPA2 ARL15 ATP13A3 ESYT2 AKT3 PPFIBP1 DPYSL2 ELL2 ZEB1 MYADM CYLD SLC22A23 NR3C1 AVL9 ZBTB7C AKAP9 IQGAP1 MMAB NGLY1 AFF3 FRMD5 PHLDA1 COPA
ARHGAP5 ZFP36L1 HERC4 CLIP2 BHLHE40 TM4SF1 TPM3 TIMP2 DPYSL3 ZNF148 SLC6A6 COG5 RABGEF1 MTSS1 INSIG2 UGCG NOTCH2 MINDY2 YEATS2 USP9Y UBE2E1 ELP2 EPAS1 MTCL1 ATL3
LRRC49 MSN FLNB CEP95 KMT2E TMOD1 APAF1 P4HA1 P4HB AFDN SMG1 STEAP3 TNRC6C ARFGEF1 TBC1D8 ZCCHC7 TMEM165 ANKIB1 COL7A1 UBA6 MMP12 EZR LAMA5 RHOA SRRM2

Decreased expression (100):
TMSB10, HSPA5, AHNAK, ADAMTS6, FN1, RIGI, IFIT2, CDH13, GAPDH, MAP1B, SAMD9, IFIT3, KCNQ5, ZC3HAV1, MT2A, VIM, ABI3BP, LMNA, S100A10, CACNA2D3, COL5A1, RSAD2, CANX, HSP90B1, NAV1,
HSP90AA1, HNRNPA2B1, ASPH, SP100, RNF213, MAP4K4, TPT1, HLA-B, SQSTM1, B2M, MACF1, TEAD1, CRIM1, SH3KBP1, ABL2, FSTL1, HS3ST3A1, PARP14, COL5A2, STAT1, MARCKS, RRBP1, IFITM3, PODXL, MX2,
CAVIN1, ISG15, LRRC17, IFI6, MYOF, LDHA, PLXNA2, SEPTIN7, SORBS2, ANKRD11, AGAP1, IFIH1, HLA-C, SLC38A1, TAX1BP1, PRSS23, PRELID2, OASL, TMSB4X, TPM4, IL7R, EXT1, SUCNR1, ACTG1, LRRFIP1,
PCDH7, ITGA3, ANXA2, PARD3, ZSWIM6, S100A6, S100A4, CDK6, FNDC3A, PLOD2, ZFAND3, BRIP1, RPLP1, PRRC2C, TAGLN2, TRIO, HSPB1, IFIT1, DIRAS3, RPS8, RPLP2, RPL28, SEC61G, DDX5, SMYD3
